Organism: Homo sapiens
Source: Enrichr library LINCS L1000 Chem Pert
Set type: genes differentially expressed after treatment with a drug or compound
Resource: https://clue.io/

Up-regulated or higher (151):
SERPINA6 NPR2 GAS2 ASCC1 ATP1B2 LOC100508797 ARID4B HUS1 XRCC2 INF2 HDC DNAI2 KCNMA1 EBF2 IFT81 TALDO1 ASAP2 LSM14A NRL CCHCR1 ABCA1 TAF6 TANC2 KRT31 IDH1
HTR5A QTRT2 ATP5F1D NEU2 HLTF DYNC1LI2 DCAF11 HTR3A PGRMC1 PRNP NOP14-AS1 SLC35F2 PREPL IGHM LMX1B CNPPD1 WSB1 LIMCH1 ADARB1 HUNK TFEB NPRL3 PDE4DIP HOXA11 PLSCR2
FBLN2 LGI1 FBXO24 IVD NRP1 TM4SF1 CASP1 KCNJ12 P2RY2 RPL18 CDC25B SYNRG EDA2R PPFIBP2 IGKC CMAS PKP3 HLF MTMR4 PATJ NUP214 PPIA ITGB1 GNAT1 ARPC2
ACAA2 LMO4 ASB4 ARMC6 ING1 ATOX1 ARHGAP35 OLFML2B CAPZA2 LAMP2 SLC29A1 AHNAK HEXB HEBP1 LHFPL6 ASXL2 NR2E3 HSPG2 RAB3GAP2 RBPMS CLOCK UBR7 TNFAIP8 ZNF83 ITGA2B
AP2S1 ATP2B1 IL6ST ZNF329 KBTBD2 UBAP2L EPS15 PLXDC1 KCNS3 IDH3B ADRA2A IL12A CTBP2 GDF10 TCF12 ARHGEF3 PRKD3 BAHCC1 TNFRSF11B WSB2 PRPF40A ERBB3 EN1 ABAT PTPN22
XPNPEP2 AGER EHD2 HYAL4 PIP4K2A HK1 LHCGR NR3C1 WFDC8 CYP1A2 LOC220594 PKLR MCFD2 PPP2R5D PPP1CA ITCH APOE NRXN2 RACGAP1 PTPRO IFT122 PTPRB NOX4 LOXL3 ADAMTS8
NOX1

Down-regulated or lower (122):
ABHD2, ACTL8, ACTN4, ADAMTS9, ADM, ADM2, AGL, AMH, APMAP, APRT, ARMH3, ARNT2, ASGR1, ASS1, ATP6V1D, ATXN7L1, B4GALT3, BAD, BAG6, BAX, BCAT2, BID, BMI1, BTBD7, C19orf53,
CADM3, CALD1, CALM1, CALM3, CANT1, CAPN2, CAPNS1, CARD10, CASP2, CCHCR1, CCL5, CCT5, CD33, CD47, CD7, CDC14B, CEBPD, CEP135, CETN3, CHIC2, CIB2, COASY, COL8A2, CPNE6, CREM,
CYP1A1, DCAF6, DIDO1, DMAC2, DUSP7, EEF1E1, EHD1, EHMT1, EIF1, EIF1AX, EPB41L1, EPHA3, EPHB2, ETV5, EVA1B, FAM120A, FAM13A, FAM163A, FASTKD2, FCAR, FER1L4, FERMT2, FGA, FGFR2, FLJ11292,
FLOT1, FN1, FN3K, FUBP1, FUT2, GABRA4, GADD45A, GATA3, GFI1B, GNG5, GOLPH3L, GPRASP3, GUK1, HDAC2, HK3, HLA-DRA, HPN, HPRT1, ICA1, JADE2, JMJD6, KAZN, KIFBP, MAP4K4, NR1H2,
OXCT1, PARP2, PSME2, PYGL, RETREG2, RRP8, SHB, SLC25A16, SRC, ST6GALNAC2, STAT5B, THAP11, TMEM230, TMEM243, TNFRSF21, TNFRSF4, TOR1A, TPD52L2, TPM1, TRIB1, UTP25, VIPAS39

Gene set: CPC014 A549 24H-hy-10518-10.0
